Organism: Homo sapiens
Source: Harmonizome dataset CM4AI KOLF21J CRISPRi Gene Perturbation Atlas
Set type: gene perturbation
Association: gene-gene perturbation associations by differential expression of gene A following perturbation of gene B
Measurement: gene expression by RNA-seq

Increased expression (223):
DCDC2B, SAMD11, HLA-DOB, CD300LF, HCRT, NUDT18, GALNT6, CIROZ, GPR179, SEMA3G, ENTPD3, OR10A2, C3orf22, TRPM5, ST8SIA4, KNG1, PENK, SDS, OIT3, CPHXL2, TFPI, ZNF875, PLEKHG7, DMRTC1B, GJA5,
NDRG1, CCNB3, ELF4, SELPLG, SOX14, NAPSA, ASB15, HES3, FGL2, SLC35G5, TNIP3, SLC2A13, HLA-DPA1, ATOH8, CORO6, CLEC14A, CSNK2A3, ACY3, SPACA5, TPPP, EPPIN, SPINK13, PRODH, SPP2, KCNE2,
DLX4, PRSS36, PLK5, GNG13, H3-5, COL15A1, HNF4A, ANKRD42-DT, HBG1, ACER1, DUSP8, FMO2, NHLRC1, TBC1D3L, ASB4, TMEM190, SELP, PNMA8B, H1-6, LOC124903233, TMEM238L, MAJIN, SPATA46, CCDC163, CLXN,
CBLIF, GUCY1A1, C10orf53, FCMR, THPO, OR7C1, FOSL2, EDAR, PCDHA3, IZUMO1, TBX20, SYCP2, ZIC4, S1PR1, TLR5, TSPAN1, KL, LTB, GPR85, TIMD4, MS4A13, S100G, INSRR, MS4A6E, LIMS3,
BPIFB1, CNTF, CLDN34, OTC, ARR3, CRYBB3, KLF1, HOXD1, EBF2, PCDHGB4, TBC1D28, SHOX, ECM1, KIF4B, OR1B1, PDCD1, SPRN, CIDEA, SERINC4, CYP4F22, IL36R, IL9R, GCGR, TRIM7, NMBR,
RDM1, FKBP1C, NPY2R, GOLGA8K, CTXN2, PTPN20, GABRR2, CGB7, TAT, KCNN4, KLK11, CFP, KLK4, FSHR, GALNTL5, EPX, TWIST1, GAD2, PNLDC1, APOL4, GALNT15, LRRC31, TAS2R43, PMCH, NLRP7,
ICAM5, IRX1, TECTB, LRRC74B, TDO2, THEMIS, POTEI, CLCA2, EPO, LOC105378220, RAD54L2, YPEL1, MARS1, CIAO2B, ASNS, RABGAP1, APOBEC3D, TYK2, MYO3B, RGPD4, PAX5, FOXP3, SCNN1D, TEX46, SUGCT,
PCID2, AQP4, COPS9, SULT1A3, SHISA9, PTGES2, NFKBID, COIL, SRC, TAFAZZIN, ZNF688, CRK, PAPPA, RELL1, FXYD6, NDUFS1, STX16, GALNT9, ZNF804A, CXCL13, ZNF616, COASY, AKAP13, WDR18, AKTIP,
TRIM47, RANBP6, AREL1, TBC1D32, HYLS1, TACR1, CYTH1, SHMT2, POLR2A, ETV4, MATN4, MCM3AP, ZCWPW2, ERBB4, SULT1C2, INSIG2, COQ2, CDK12, ARHGAP29, ARL4D, CERT1, TEN1, MSR1

Decreased expression (110):
ECEL1, RGPD1, ADAMTS9, KISS1R, CAPN11, PCDHB15, NGFR, HIVEP3, PLGLB1, LDB3, MID2, ZNF396, ST8SIA5, BAAT, CLNK, S100A2, PTK6, LGALS3, KRTAP13-4, ETV2, SLC5A12, TNFAIP8L2-SCNM1, BMPR1A, OPRM1, PNLIPRP1,
RASD1, POU2F3, PGA5, PLB1, REXO4, ACP7, SRL, FOLR1, SOX7, ELFN1, TRPC6, CCNH, PLA2G2C, ACOX2, SPATA16, NAT2, ADGRD2, PCSK1, GBX1, TTC22, TCTN2, LPAR5, TMEM255A, CCDC177, MLC1,
DYNLL1, CD86, CCDC178, KLF9, ERVV-2, ATR, ASL, SERAC1, XKR9, LAD1, ZNF816, PHETA1, KLHL24, LIMK2, KLF6, VKORC1L1, RAD51, HRC, HCN2, PMP22, CACNA1F, RPS27L, ACTC1, DDX5, LLGL1,
CCDC39, TUSC2, FSD1L, LHCGR, GSR, CPNE5, SP2, FUOM, PLSCR4, RPGR, DCAF4, MRPL38, ZNF540, TEX15, GRIK1, MCM3, LRRC1, FES, PRR36, PTGIS, SPRY4, ANAPC4, LATS2, NSD1, STAC,
CCDC90B, INA, ATP6V0E1, EPM2A, INTS4, DDX49, HLA-DRB1, LAMTOR5, INTS9, NAA80

Set: SIX2
SIX homeobox 2. This gene is a member of the vertebrate gene family which encode proteins homologous to the Drosophila 'sine oculis' homeobox protein. The encoded protein is a transcription factor which, like other members of this gene family, may be involved in limb or eye development. [provided by RefSeq, Dec 2008] (NCBI Entrez Gene Database, 10736)
